# BRD-K77203880

Organism: Homo sapiens
Source: Harmonizome dataset LINCS L1000 CMAP Chemical Perturbation Consensus Signatures
Set type: small molecule perturbation
Association: gene-small molecule associations by differential expression of gene following small molecule perturbation
Measurement: gene expression by L1000 assay

Increased expression (226):
KHSRP, LRRFIP1, WDR26, ACAP2, GDF15, ZNF281, ZSWIM8, PI4KA, ERBB3, SCAMP5, SLC38A1, UBE2O, PPP1R10, ZNF507, AFF1, PRR36, TTC17, NBR1, CDH13, ZER1, FEM1B, DGS2, ZNF671, FARP2, ARHGAP33,
EPRS1, ZNF654, DMPK, NT5E, TRIP12, PTPRR, ZXDC, SGSM3, TAX1BP1, BRD4, CDC34, ITGB1BP2, LARP4, APP, ZFAND5, ACO2, LRRN2, GARS1, SREBF2, IK, LAMA4, SEC24C, BTAF1, C2CD2L, GLS2,
ZC3H7B, EDRF1, RCOR1, OVGP1, OS9, SS18L1, MICAL3, SDC3, XKR8, TSPYL2, SFT2D2, MAST2, UBR2, THOC2, KHDC4, COL15A1, SLC38A2, CDK11A, KLK10, TREML2, EIF4A2, ST13, KCTD13, CHODL, KLK8,
DMWD, MOGAT2, MINK1, TAOK3, SUN1, FKBP15, NPTX2, NKRF, SLCO3A1, HOOK1, ICMT, ANKS1B, MRTFA, KDM5C, NRXN3, OPTN, AOC2, SEC62, RBBP6, ETFDH, SERPINB7, UBE3A, CHST1, JAK1, PLAG1,
RMND5A, SAFB2, ATG4A, PKD1, CSRNP2, SF3A1, YTHDF2, NOL4, WRAP73, NLRP2, CRYBG2, TEX2, MC4R, CALCOCO1, MIER2, MARS1, GAS6, NTNG1, MARF1, WIPF2, CDK2, FBXW7, MBNL1, DDX3X, SOX13,
PCMTD2, GCLC, TCF20, HSP90B2P, USP15, TFRC, ARPC2, RAPGEF2, OR12D3, ATP5F1B, GAL3ST1, RESF1, ADAP1, SND1, LOXL3, WASF2, MYD88, SERPINB2, NR0B1, SRRM2, DLK1, WNK1, MIA3, SMC4, SIRT7,
NEMP1, IFNA21, EP300, TRIM52, MEF2D, ITGB5, ODAD2, SGMS1, NOC2L, AMMECR1, RGP1, CXCL9, PMM1, STX16, GON4L, ZFAND3, PA2G4, EIF4G1, IGF2R, ATP6AP2, RPL30, CAMK2G, TTC21B, CCNE1, IGFBP5,
API5, ZNF235, RSRP1, ENDOU, GCC1, MAB21L4, PASK, KDM6A, BCHE, POLR2A, RIC3, MAPK1, STAP2, MRNIP, FOXO3, PLA2G12A, ZNF451, SYT13, KCNB1, SPAG1, CCR4, SEMA3A, STK25, RNF123, DUSP26,
KLHL20, C6orf62, USP9X, ZNF432, TMBIM6, ARHGEF2, KPNA1, MARK3, SQOR, HSPA9, ZC3HAV1, NXF1, TXNRD1, CAMTA2, PTGS1, KCNH2, SPG7, ZNF75D, SON, H2BC21, DDB1, SHTN1, NUMB, TERF2IP, TMEM132A,
PRKAR1A

Decreased expression (249):
DLGAP5, STXBP2, PDLIM1, C12orf43, HEY1, UBE2D4, ATP7B, FGF17, OPA3, RABEPK, ETV3, ADAMTSL2, GRTP1, MSMB, KCNIP2, COX16, C8orf33, NIPSNAP1, SIX3, TRMO, WFDC8, GPALPP1, LSM6, PAAF1, SSTR5,
OSGEPL1, ANO10, EDNRA, NEUROG1, CEP295, FZD1, RB1, SUGCT, FANCA, PRDM8, RAD51D, POFUT1, ESPN, RBMS3, RBBP9, CDKN3, GEMIN7, SPIDR, BIRC5, TIPIN, CDKAL1, LYRM9, TGFB3, DCAKD, SIX1,
PHC3, PNO1, PUS7L, TRIM13, IFT22, SCN5A, BABAM2, LDAF1, MUC5AC, GSR, NABP2, SIRT5, QSER1, ZFHX4, KANK3, SLC25A15, DHRS12, NME4, LAIR2, GLB1, DBH, CCNB1IP1, RPP30, DMC1, GRWD1,
ABHD14A, CDKN2AIP, GEMIN6, CDS2, ZNF639, AKT1, ASB13, RAB8A, ANOS1, TARS2, HDAC6, UTP20, POLE2, CYP20A1, HPD, GBX2, IKZF4, WSCD1, SNRNP27, MFAP4, UGP2, ARHGEF5, TAGLN, ATRAID, LRRN3,
RNLS, LIN7A, FLT3LG, EIF2S3, CYTL1, CYBA, MSANTD2, HOXA6, TM9SF4, PDE6G, GEMIN2, OR10H1, TMEM209, C3orf18, NBN, HHAT, GATC, MRPL49, MYL9, RBM3, CYP27A1, BDH2, RFXAP, SPEF1, KIAA0586,
APAF1, CCDC106, PRELID3A, ARHGAP15, ZNF155, MDM4, HOXD12, TMEM260, RMND1, GMFB, PLA2G10, ALG8, LSM2, ADRA2C, HBB, KLF5, HDHD3, CENPX, TBL1Y, SORD, EFCAB11, UBE2NL, NUBPL, SNTG2, RAB3IL1,
SUMO3, MED6, AP5S1, ONECUT2, SLC41A3, ERCC8, MKRN3, TSPAN1, CXCL14, MAB21L1, PDCD2, LPCAT3, SLC44A4, TSKU, CHRNB1, CDCA3, TNP1, TP53, LSM12, PYY2, CDK6, TRAT1, GUF1, GPX3, TP53TG1,
MRPL52, UBL4A, ANKRD40, FGF20, DSE, FXN, SORBS3, GPX1, ENSA, HS1BP3, METTL8, NUBP1, P2RX3, ZNF669, CCDC57, MATN3, NUAK1, ZNF652, NUDT1, USP49, AKAP4, OR3A2, DIMT1, OSGEP, NCAPG,
PIWIL2, DRC8, ADRA2B, PAK1IP1, UNKL, FBXO40, SACS, SLC52A1, ZMAT3, GJA8, DMAC2L, LGALS3BP, SLC27A2, UNC45A, RFC2, TSR2, KCNQ2, MNAT1, H1-1, ACSM1, PLGRKT, TIMM50, AOPEP, MT1X, CYP2W1,
EBF2, EXOSC2, WNT8B, ATP6V0A4, TBC1D2, PECR, COQ3, COG7, USP14, PRR4, PFAS, KRT6B, KLHL29, HOXC8, AQP6, GMPR2, HNF1B, GATD3, PCDHB6, QRSL1, CAMKMT, NME6, POLH, HMHB1
